# Brpf1 (DataSet_11_299)

Organism: Mus musculus
Source: KnockTF
Method: differential expression after knockdown or knockout of a transcription factor or cofactor; direction is not given

Most changed genes, in the source's order (500):
Pet117 Mir124a-1 Snord38a Mir9-2 Snord22 Mir124a-3 Mir1945 Mir409 Gdf1 Brcc3dc Zc3h12d Mir1895 Cldn3 E130201H02Rik Snord14a Mir760 Or13j1 Snora61 DQ267100 Fut2b Serpinc1 Snord57 Slfnlnc Gm15104 Mir1199
Mirlet7c-1 Snord15a Eci3 4930447A16Rik Slc38a4 4931431B13Rik Tbx21 Madcam1 Mir1839 Mir103-2 Tmprss6 Ca9 Jsrp1 Pik3cg Mir134 4933413J09Rik Mir137 Cabp5 Hrh1 Il17re Emcn 4930419G24Rik Adrb3 Zfp648 Sp5
Snora20 A4galt Or10h1 1600010M07Rik Adam33 Slc26a10 Gm13283 Adam4 Mir215 Iqcf5 Nkx3-1 Vdr Snai1 Rag1 Gm1720 Fcer1g Or2b7 Mir99a Prss30 Gucy2g Slc2a5 Tlr4 Dytn A930001C03Rik Cyp2c55
Or52b1 Gpha2 Spata31d1d Dnajb7 Cdcp2 Mogat1 4933406F09Rik Snora16a Fes C4bp Gm10640 Scgb1c1 Gm20753 Veph1 Ifi203 E030044B06Rik Galr1 Mplkipl1 Phxr4 Mir135a-2 Rnu6 Asic3 Mir3068 Slc15a1 Or56b35
Cmtm7 Matn1 Mir344d-1 Cd37 E030024N20Rik Chrna6 Zfp831 Uts2 Mecom Mir9-3 4930599N23Rik Mir5134 Glt28d2 Kcna10 Pcdhgb1 Kcnk7 Mir3473d Stab1 Cndp1 Asb2 Crygn Mir491 Cda Amdhd1 Snord110
Six1 Gm10653 Agmat Mir1843b Bcl3 Fbp2 Sack1g 4933406I18Rik Ripk3 Ttc36 Rspo4 Krt2 Mospd4 Trim14 Tspan8 C1qtnf7 4930509E16Rik Lrrc19 Tacstd2 Pik3c2g E330020D12Rik Pou4f2 Morn3 Chct1 Spint1
Ddx60 Rab25 Magix Nkx1-2 Snord88a Fbxo40 Snord14d Cox4i2 4930550C14Rik Ccl21a Trim43c Spata3 Lrch4 Wbscr25 Mir1224 C87198 Izumo1 Alox12 Mesp2 Mir3087 Mab21l3 Nox1 5730507C01Rik Mir3102 Fundc2b
1700023F02Rik D5Ertd605e 4930563E18Rik Gm10532 Rab20 Areg Mx1 Creb3l3 Zp1 Rhbg Tmem119 Apon C1qtnf9 Mlkl C8b Mustn1 Npsr1 9630028H03Rik Fcrla 0610038B21Rik Mir343 Lhx5 Myo1h Hcst Rassf9
Slc6a20a Lpxn Fgfr4 H2-K2 Marveld3 Phldb3 Sox18 Gm20125 Atf7ip2 Rcvrn Mir3097 Trim75 Tmem181c-ps Ceacam9 Nlrp10 Bmx A830019L24Rik Ly6a A630023P12Rik Fcgbp Tbx15 Vmn2r3 Serpinb2 1700064M15Rik C130050O18Rik
Ctxn3 Slc9b2 Cd52 Ppp1r42 Foxd2 Angpt4 Gbgt1 Tmem26 Gm21586 Endou Sytl3 Cldn9 Gm4598 Mir337 1700003F12Rik Spmip3 Pax1 Alox12e Slc38a8 Efcab10 Gm15997 Mir7b P2rx2 Gcnt1 Gm19619
Cnr2 Slco1b2 Tm4sf5 Fbxl13 4931429L15Rik Rbm44 Akap14 Jph2 Dema1 Chrna1 Brs3 Cdc50b She Mir27b Rnase6 Slc5a8 Gipc3 Tsku Mir147 Gm16938 Cnga4 Ankrd7 Alpk2 Cldn19 Rgr
Or2y16 Mir410 Scel Tsx Cilp Spata4 Pde6b H2-Q10 Ticam2 Tomt Wnt16 Scarna13 Tex16 Snora28 1700028K03Rik Dsc3 Nr0b1 Gsdmc4 Pdxk-ps S1pr5 Tbx3 Slco1a1 Gal Klra2 Gm10731
Gm3143 Nuggc Mlph Gm10619 Tex12 Pde6h Utf1 Casp12 Adcy4 Gm4961 Or2y1g Pglyrp1 Clec9a Mir101a Aplnr Il1a Scara5 Gata2 Mir1968 A630001G21Rik Mc1r Mir487b Gsc2 Fam187b Klk10
4930593A02Rik Lyzl4 F2rl1 Muc15 Tspan1 Nmur1 Epgn Ppp1r36dn Otp Mir3062 Wdr93 Gm16325 Ttc29 Aspg Col8a2 Hcls1 Actl7b Mir19b-1 Fbxw13 Cass4 Crybb1 Tasl2 Gm11978 Sacs Ikzf2
Tnfrsf26 Pax2 Mir3470b Gng8 Myoz1 Myocd Ildr1 Chst5 Rnf133 Slc6a19 1600023N17Rik Milr1 Aspn Olfm4 Mir3572 Dqx1 Gm10825 Upk1b Mir719 Ct45a Mir3094 Trim30e-ps1 Mir128-1 Nostrin Pdcd1lg2
Gpr183 Cyp11a1 Tek Fxyd3 D030025P21Rik Xdh Fam229a Insl5 Snord14c Spaca5 Gm16998 Gm10941 Or10g1b Il4i1 D7Ertd443e Cdrt4 Klhl6 Gm15881 Serpind1 Lst1 Ly6g6f Phf11c Edn1 Mettl21c Ano7
Msx2 Adh7 Mir208b Glrp1 Atp2a1 Cstl1 Enpep Tgm3 Ggt6 Hsd3b6 Prap1 Rslcan18 Carinh Htr5b Igf2 Slc9b1 Crispld1 Dmkn Foxd1 Otop2 Reg3b Serinc4 Snord70 Hlx Il12rb1
Adap2 Dock8 Klrc2 Klhl41 Irx5 Podnl1 Gpr84 Scarna3a Cdsn Gm6408 Spem1 Il18rap Trpm1 Ppl Lum Qrich2 Txk Spata21 Aspa Aqp3 Osr1 Gm13710 Lbp Iqcj Rax
Ak4 B4galnt3 Actc1 Ocm Sar1a Emp3 Gm10046 Snord16a Serpinb6c Irf5 Cldn6 Angptl7 Vpreb1a Slc67a1 Itgax Dnase1l3 Ucma Rtp2 Gypa Tas2r135 Il31ra AA543401 Lpar5 Unc93a Lhfpl1
Htr1d Slc10a5 Fam151a Gmfg Trim38 Nkx3-2 C3ar1 Prok1 Ovol2 Mir485 Gm826 Mir3104 Abcc2 Esrp2 Smoc2 Hoxa5 C1rl Ifng Adcyap1 Bmp8b Cnksr1 Dbil5 Tbx6 Tceal7 Dsc1
